BRD-K81175414
Homo sapiens, Harmonizome dataset LINCS L1000 CMAP Chemical Perturbation Consensus Signatures

Set type: small molecule perturbation
Association: gene-small molecule associations by differential expression of gene following small molecule perturbation
Measurement: gene expression by L1000 assay

Increased expression (365):
MALT1, CORO7, ZER1, PPP2R3A, BRWD1, IGF2R, ZBTB14, DHX8, PER2, IL4R, ZBTB22, LNPEP, SCAPER, RPL39, ARL4C, MAN2A1, ZNF557, RASAL2, AKAP13, MYO5A, STK4, SNCAIP, RASA2, FKBP6, YES1,
PLCH2, CD14, TGFB2, ERC1, RPL23A, CCL1, BMP2, TNFAIP1, CHRNA1, CARD9, VPS13B, CCNJ, RPLP1, IL10, AGAP1, CLEC16A, RPS27, UAP1L1, SMPD1, CASK, BMAL2, EFNA1, NALF1, STRN, NPC1,
DLGAP4, APPBP2, FAM20B, LRFN3, WWOX, ICAM5, RNPEPL1, PRKCA, DSG3, AGGF1, RC3H2, ELAVL3, POLG, CHM, DYNC2H1, RPL7A, TMEM184B, RPL41, CRYBG2, ITCH, NCAN, EXOC6B, RPS23, SH3YL1, RPS24,
FUT1, AGPAT4, TBKBP1, RYR1, SLC2A9, EHD4, IL7R, AGO2, SATB2, ZNF451, SET, RGS12, CDHR5, IFI30, VAPB, RPL30, PRKD3, IREB2, PKIA, MTHFSD, FCER1G, TNFRSF1B, ZSWIM1, PGBD5, SPA17,
ABCA2, KNTC1, SIK2, NEDD9, DSC2, NMT2, RO60, GJB5, PPBP, PLAG1, ZNF646, TCF15, SERPINB3, NCBP1, WNT6, SH3BP2, RPS6KB1, NUP214, HELLS, PSKH1, SNX2, PER3, NR1D2, USP32, MBTPS1,
BBC3, CELF3, RNASET2, THBD, PPM1D, PBXIP1, VEGFB, GOLGA1, GPR107, HDAC4, ITGB2, USP20, TUBB1, FOXO4, IL21R, GAL3ST4, CCNA1, MCL1, ATP8A2, OSGIN2, SYNJ1, ATP8B3, SPTLC2, CTSB, ZNF750,
TMEM186, TPP1, PLPP1, CD22, APOA4, PCCA, TRAF6, PALB2, MYO16, ZNF205, DNASE1L3, JRKL, NR1H4, NEURL1, BCL2L11, SNX13, KLRB1, GUCA2A, CAMSAP1, RPS18, ASB1, PRUNE1, DIAPH2, FRAT1, APOL5,
S100A12, EHBP1L1, TAF7, CCDC134, NACA, SMC6, TNFRSF13B, TNIK, ZNF552, HIC1, PLD1, CFL1, MUC3A, ELL2, NKX2-1, CALML3, RRM1, YIF1B, TTC9, SIPA1L1, RHCG, TNFSF4, SERPINB4, TSHZ2, SLFN12,
ARPC2, RPS27A, MCM6, SRP72, SMC5, CHD1, ELF2, SLC24A3, NCK2, TMC6, CDH4, HNRNPUL1, QPCT, DNAJC13, RPL28, MTOR, ANKRD1, NRGN, FUT3, RPL37, BTF3P11, LTN1, PTPRZ1, ZFP36, PDGFA,
PRDM13, GALNT10, ROM1, RPL21, RPL36AL, RPS13, NECTIN3, PF4V1, APC, SUN2, DKK4, PIK3R2, P2RX5, WDFY3, CYP2A13, SBF1, EXOC5, RAB3GAP2, SLC39A1, SLCO2B1, TCERG1, FAM182A, ODR4, UFSP2, SRGAP3,
ARHGAP28, CDX2, SRR, CIC, TYRO3, ARID5A, RPL11, PTPN14, IL18R1, TSC22D4, FKTN, EPHX3, MMRN1, HSPA4L, METTL9, FOXRED2, TRAK2, FMNL1, ALDH4A1, C9orf78, RPL9, WWC3, TZMP1, PCYT1A, TBC1D13,
ZBTB5, GPR183, VCX2, AFG3L2, GALK1, SEZ6L2, COLQ, KCNH4, INVS, MUC2, RAB11B, CD55, MAFB, SP2, WNT5B, RPL31, TMEM94, PPP6C, PLA2G15, PHACTR1, DENND1C, ZNF106, FEZ1, RPLP0, TXK,
PLXNB3, GUCY1B2, DEFA5, DLG1, ASCC3, PKNOX2, ENC1, RPL22, KLF11, PTDSS2, UNKL, SEC63, IPPK, GAPVD1, CD19, GNA13, KLF13, MYO7A, SLC36A1, EDEM3, CDH15, KCNJ15, CDH8, SMARCC1, APOBEC3B,
MAP3K1, CCR4, PPIA, GCNT4, TINF2, RECQL, MAPK1IP1L, OR2F2, RNF121, RABGAP1, ETS1, PPARA, FCGBP, RPL6, PRKX, EIF3D, CD72, IL24, FGF4, ULBP2, RAP2B, ECPAS, ATP2B1, MAP3K7CL, LYVE1,
ERF, F2, CELA2B, MAST3, MORN1, ABCA7, FAM53B, NECTIN1, RASAL1, TYROBP, EEA1, ANKRD12, MOB3B, RHO, PGF

Decreased expression (298):
EBNA1BP2, PEPD, MTHFD2, HSD17B10, ZMPSTE24, PCBD1, TTC4, TXNRD1, PPP4C, CCDC30, CNGB3, CTCF, WDR77, GTF2E2, PEF1, TIMP1, NENF, METTL17, PPIH, TRAPPC6A, POLR2C, POP4, KIF2C, UBE4A, SMNDC1,
PSMB6, MEAF6, MMACHC, TMEM50A, TRIT1, JPT2, RUVBL1, TNK1, TMEM14A, ARHGEF10L, COASY, MAP2K4, POLR2H, RTCA, PFDN2, AZGP1, BUB3, RAB8A, DRAP1, MRPL4, HAUS5, PYCR1, RASL12, CHTOP, CDK5,
ANXA7, TOP2A, RAE1, TRIP13, RABAC1, GOT2, DHX15, CENPM, GSTM4, GNG13, ELOVL1, CDCA8, RACGAP1, AURKC, TARBP2, ZNF783, PSMD12, PSMB2, PRPSAP2, GINS4, CDK1, YIPF1, SLC25A38, COPG1, MPRIP,
POMGNT1, ABCD3, RNF41, GSR, NDUFS2, CLIC1, GRM4, RNF8, MMP27, YBX1, FKBP4, COPS7B, DDAH1, BCKDHB, MYCBP, CDK2AP1, MTFR1, DR1, CIAO2B, PMFBP1, SNRNP40, PPP2R2D, SLC25A4, QDPR, CCNE1,
MUTYH, EOLA2-DT, GNB1, TIMM23, DBH, CUL4B, DPH2, ERCC1, PPIF, NFYC, NSUN5, MRPS15, PGAP2, PRORP, ZNHIT1, RRAGB, HMGCS2, P4HA2, CT55, LSM1, PSMA6, AFTPH, EDEM2, NUDCD3, MPP3,
VPS35, TBC1D29P, BNIP3, GFOD2, SNX6, CXXC1, S100A13, GAGE1, EIF3I, EFCAB14, USP33, SRSF3, VPS26A, PRDX1, FAM114A1, DNPH1, PPIL2, CALU, PSMA5, PPIB, ISL1, GRPR, PRKACB, CDC20, PHB1,
PSMD2, UROD, DDX25, PLPBP, SDHC, IFIT5, GSTM5, GSTO1, TIAL1, ACADVL, LRRC14, ANG, PYGB, TMEM165, WDR45B, CPNE7, BIRC5, SDF4, AMPD2, ZNF544, PPCS, AGBL5, METTL1, CASC3, TRIM31,
GNAZ, NUP88, GMPPA, FAM50B, PNP, ZFP36L2, ARL8B, ACTA2, ARPC1A, AGK, PPP2CB, ZNF280B, AUP1, MAB21L1, TMEM208, RGS11, ACAN, COQ3, PIK3R3, SLC29A3, FNBP1L, ENTREP3, ASIC1, MED4, TMEM51,
ARL6IP4, PSMB3, ALG3, NME1, SYNGR1, FKBP2, NUDC, PSMC1, EIF2B3, CEBPG, KDM4A, GPBP1L1, TBK1, MLEC, PREB, GNPDA1, P4HA1, UBE2L3, H2AZ1, TMEM120B, RPH3A, FAU, BDH1, SENP3, SYPL1,
AURKAIP1, DNAL4, CD38, MIR124-1HG, DPYSL4, NUP107, TBCE, CFAP20, ATP5MJ, FBXO42, EPS8L1, INO80D, H2BC5, NDUFB8, HCP5, RAB5B, GSTA3, GSTT1, ZNF593, GPS1, CARS2, RPS8, GRM3, ATP5MF, CLK3,
ABCA11P, RGR, MYOC, HLA-F, PSMB10, ZIC4, NCAPH, BSCL2, HOXC6, BMI1, NPTN, CBFB, MREG, PAGE4, RAB6B, JAK1, AIRIM, SLC38A7, GPR19, ALAS1, GOLM1, ZNF415, NR1H3, GATB, ENTPD6,
PPIEL, EPS15, ESPL1, SLC35B1, ACADSB, GORASP1, PDIA4, UBE2D3, NAE1, KRT19, HNRNPM, SCGB2A2, BCAN, ARMCX6, VDAC3, CCNL2, CAPZA1, EIF1B, HAND2-AS1, CLGN, ARF4, SDHB, CGREF1
